Set: BRD-K39046749
Species: Homo sapiens
Database: Harmonizome dataset LINCS L1000 CMAP Chemical Perturbation Consensus Signatures
Set type: small molecule perturbation
Association: gene-small molecule associations by differential expression of gene following small molecule perturbation
Measurement: gene expression by L1000 assay

Increased expression (211):
GCFC2, HYI, MTG1, ST20, FBXW4, SMAD3, CCN2, ABHD14A, ACADL, PDE1A, BDH2, TGFBRAP1, TRIM29, APOLD1, ANKRD28, C1orf54, FZD1, BABAM2, MRPL52, DACH1, AGMAT, TRDMT1, APEX2, MCMBP, CCNJ,
SHLD2, TSKU, SNUPN, KLHDC4, BIN3, SULT1C2, NOP14, UTP14A, DRAM1, COQ7, VSX1, MLH3, CDK16, SOCS2, JADE1, MAST4, USP11, SORBS3, DNASE1L1, MAP4K3, ICAM2, LINC01565, SLC14A2, TTC27, PPP3CC,
CRIP1, SLC25A16, COA3, TLCD3A, NOC3L, GOLT1B, SLC25A13, COMMD4, DYNC2LI1, PDLIM4, BRD9, H2BC3, STEAP4, WDR43, TMEM208, BATF3, NEU2, RPP30, SLC12A7, CC2D2B, MPG, UTP20, IFI35, NR2C1, CXCR4,
DRG2, SCN1B, ZNF423, MAB21L1, METTL22, TM4SF1, MAN2C1, ZNF785, MDK, WDR25, P3H4, WDR13, PDGFD, IGF1R, FARS2, CCN4, ASPSCR1, CCDC6, APBA3, NFU1, NHP2, AKAP8, TLE6, MXRA8, MMP2,
PEX10, SEC31B, SNAPC5, KCNC2, ENO2, GEMIN6, HGSNAT, ZIC1, ERAL1, TRAF1, LRRC17, HHAT, UBL4A, TIMM9, NBAS, BMP2, MPP3, PMF1, SGF29, GSTO1, RIPK1, TMEM185B, DDO, SALL1, GPR32,
ANKRD49, COX16, LSM6, ELN, LYRM4, SRRD, LHX5, URB1, UBXN1, GTF3C2, TGFB3, AIMP1, ATIC, TIPIN, RITA1, ALMS1, PFAS, MUTYH, CHEK2, SCCPDH, PCOLCE2, TRAF3, LPAR1, QTMAN, METTL1,
SLC12A4, GLB1L, TM4SF20, ASB9, SLC44A4, APOBEC1, PLIN2, PDX1, ALPK3, FGFR1, GRWD1, UPK3A, BTG2-DT, NME4, BACE2, FAM3A, NUDT18, KRT33B, NPTX1, MMS19, FGF17, BASP1, TMEM267, NEUROG1, PSMC3IP,
ZNF593, SRPX2, ROBO3, S1PR2, TMEM223, FZD2, ANGPTL2, DALRD3, MCUR1, MRPL46, HBQ1, ACOX3, ZMAT4, PDGFRL, LIPT1, RMND5B, PACS2, TRPC1, RHOF, FBXL15, FAM174B, ZNF197, PHF11, PSMB10, RHOQ,
NUP93, UBE3B, CACNA1S, MYL6B, EMP3, KAZALD1, PDCD2, HOXA7, ZNF76, CHMP6, PF4

Decreased expression (178):
PRKACA, OSBPL11, PEG3, TEX2, ANKS1B, SLC1A1, GRHL2, CAMK2G, API5, ATP10D, WASHC5, CLEC4M, CSNK1G1, GNG3, TOB1, ATP6V1A, ZNF778, GLS2, RAB6A, SYPL1, NOTCH4, TJP1, RNF114, VSNL1, SLC6A16,
UGT2B15, OSBP, B2M, TCP11, DENND1C, ATRN, ROCK1, GAD2, RHOT1, RPS6KB1, WDR26, LRRC59, BAHD1, RANBP9, MTMR4, EFCAB14, GRB2, SEC62, MYO5A, RC3H2, BNIP2, ATG3, CDK5R1, CETP, HIPK1,
RAD21, CCT2, RRAGA, TNNI3, C2CD2L, SLC35E2B, COX6C, GPRIN2, UGT2B17, PJA2, RGP1, NCBP1, STXBP5L, KCNB1, CNTNAP1, SERPINB2, ILF2, HPS5, COPB1, NDUFB4, CYCS, MTMR6, RUBCNL, CD101, BMPR2,
STK4, SYBU, UBE2H, KCND2, CCNA1, TUT4, ASRGL1, ATAD2, ESRP1, DGKG, CD81, CLIC4, KLK8, NSF, RPL30, MEG3, SCPEP1, KDM5B, TARDBP, GPR183, SLITRK2, SCGB1D2, PDHA2, DHX9, ATP1B1,
SEC14L1, ODF1, UBE2G1, MRPL18, ZNF227, GCC1, CCDC47, ZIM2, MXD1, TMEM40, KLK5, MEST, TAF2, KPNA2, ASCC3, SERPINB10, GLE1, DAP3, CBX1, RIPK4, CTLA4, NCAPD2, NTSR2, ZNF350, SCGB2A1,
HABP2, YES1, PI4KA, SMCP, SERINC1, LALBA, PITPNM1, MS4A1, TARS1, FUT1, CLDND1, FCN2, GABBR1, LRRC8D, ETNPPL, CTR9, KCNN3, SUPT4H1, TUFT1, DOCK10, CXADR, UBE2Q1, PSMD5, VAMP1, TXNIP,
KIDINS220, RMND5A, CBL, PRRG4, AKAP11, DYSF, HSPB3, ATP5F1B, ADIPOR1, PTAFR, BCHE, NTNG1, KLK10, DERL1, EHF, KHDC4, ELMO2, IGSF3, FCN3, TACR2, ACAP2, GNB5, FOXL2, GFRA4, ARRB2,
SKAP1, MAP2K1, ITIH4
